# CPC007 MCF7 24H-t5247673-10.0

Organism: Homo sapiens
Source: Enrichr library LINCS L1000 Chem Pert
Set type: genes differentially expressed after treatment with a drug or compound
Resource: https://clue.io/

Up-regulated or higher (47):
- NBR1 (NBR1 autophagy cargo receptor)
- SMC1A (structural maintenance of chromosomes 1A)
- BATF (basic leucine zipper ATF-like transcription factor)
- MT1G (metallothionein 1G)
- FLJ42627 (uncharacterized LOC645644)
- CLN3 (CLN3 lysosomal/endosomal transmembrane protein, battenin)
- ITGA8 (integrin subunit alpha 8)
- MTMR7 (myotubularin related protein 7)
- ALMS1 (ALMS1 centrosome and basal body associated protein)
- EP300 (EP300 lysine acetyltransferase)
- ANKRD12 (ankyrin repeat domain 12)
- USP14 (ubiquitin specific peptidase 14)
- SYNGR3 (synaptogyrin 3)
- PKLR (pyruvate kinase L/R)
- CDHR1 (cadherin related family member 1)
- RPAP1 (RNA polymerase II associated protein 1)
- KCND3 (potassium voltage-gated channel subfamily D member 3)
- BNC2 (basonuclin zinc finger protein 2)
- PTK2B (protein tyrosine kinase 2 beta)
- LOXL1 (lysyl oxidase like 1)
- MEIS3P1 (Meis homeobox 3 pseudogene 1)
- CD40 (CD40 molecule)
- ACTL6B (actin like 6B)
- BIRC3 (baculoviral IAP repeat containing 3)
- INF2 (inverted formin 2)
- CEP76 (centrosomal protein 76)
- OGN (osteoglycin)
- DDX18 (DEAD-box helicase 18)
- MAP2K2 (mitogen-activated protein kinase kinase 2)
- APBB2 (amyloid beta precursor protein binding family B member 2)
- CD81 (CD81 molecule)
- PROS1 (protein S)
- MLLT10 (MLLT10 histone lysine methyltransferase DOT1L cofactor)
- NUP214 (nucleoporin 214)
- CPD (carboxypeptidase D)
- HAVCR1 (hepatitis A virus cellular receptor 1)
- NOC2L (NOC2 like nucleolar associated transcriptional repressor)
- NPRL2 (NPR2 like, GATOR1 complex subunit)
- PLCE1 (phospholipase C epsilon 1)
- ERGIC3 (ERGIC and golgi 3)
- NCR3 (natural cytotoxicity triggering receptor 3)
- PSMB5 (proteasome 20S subunit beta 5)
- HOXB8 (homeobox B8)
- FOXG1 (forkhead box G1)
- AASS (aminoadipate-semialdehyde synthase)
- LOC100170939
- METTL4 (methyltransferase 4, N6-adenosine)

Down-regulated or lower (38):
- ABCC8 (ATP binding cassette subfamily C member 8)
- POP4 (POP4 ribonuclease P/MRP subunit)
- DNTTIP2 (deoxynucleotidyltransferase terminal interacting protein 2)
- CASP10 (caspase 10)
- SGF29 (SAGA complex associated factor 29)
- GPR161 (G protein-coupled receptor 161)
- CCKBR (cholecystokinin B receptor)
- RETREG2 (reticulophagy regulator family member 2)
- GAR1 (GAR1 ribonucleoprotein)
- APMAP (adipocyte plasma membrane associated protein)
- FBRS (fibrosin)
- CAPN9 (calpain 9)
- PAGR1 (PAXIP1 associated glutamate rich protein 1)
- ATP6V1D (ATPase H+ transporting V1 subunit D)
- AAK1 (AP2 associated kinase 1)
- CCND2 (cyclin D2)
- ANXA11 (annexin A11)
- P4HA2 (prolyl 4-hydroxylase subunit alpha 2)
- HLA-DRA (major histocompatibility complex, class II, DR alpha)
- TCERG1 (transcription elongation regulator 1)
- H3C11 (H3 clustered histone 11)
- GATA3 (GATA binding protein 3)
- IGFBP1 (insulin like growth factor binding protein 1)
- HES1 (hes family bHLH transcription factor 1)
- MROH9 (maestro heat like repeat family member 9)
- CDC14B (cell division cycle 14B)
- ABCC6 (ATP binding cassette subfamily C member 6)
- MIF (macrophage migration inhibitory factor)
- CNOT4 (CCR4-NOT transcription complex subunit 4)
- FASTKD1 (FASTK mitochondrial RNA regulator 1)
- ABL1 (ABL proto-oncogene 1, non-receptor tyrosine kinase)
- AHCYL2 (adenosylhomocysteinase like 2)
- ATP2A3 (ATPase sarcoplasmic/endoplasmic reticulum Ca2+ transporting 3)
- KIF14 (kinesin family member 14)
- SYNE2 (spectrin repeat containing nuclear envelope protein 2)
- DYNC1LI2 (dynein cytoplasmic 1 light intermediate chain 2)
- EN1 (engrailed homeobox 1)
- DBP (D-box binding PAR bZIP transcription factor)
